Signature: CYCLIC STRETCH
Species: Rattus norvegicus
Database: PTMsigDB
Category: sites that change under a treatment, curated by PhosphoSitePlus

Proteins with sites that go up (4):
- Mapk1 (mitogen activated protein kinase 1): T183 up; Y185 up; PMID 17698065, 18757826
- Mapk3 (mitogen activated protein kinase 3): Y205 up; PMID 18757826, 15923313
- Ptk2 (protein tyrosine kinase 2): Y397 up; PMID 12805241, 17698065, 15923313, 18757826
- Src (SRC proto-oncogene, non-receptor tyrosine kinase): Y419 up; PMID 12805241, 17121865, 18757826
